# Increased/decreased resistance to virus in Vero-E6|VERO C1008, Virus: MERS-CoV

Organism: Chlorocebus sabaeus
Source: BioGRID ORCS
Library: CRISPRn Targeted Library (Flynn, 2021) (CRISPRn, knockout, Cas9)
Format: Pool, positive and negative selection
Genes scored: 890
Analysis: Delta Z scores
Hit criterion: Score.1 (Z-score) < 0.0 AND Score.2 (FDR) <= 0.001 OR Score.1 (Z-score) > 0.0 AND Score.2 (FDR) <= 0.001
Study: Flynn RA (2021), PMID 33743211

A custom mitochondrial mini-pool library was used that targeted 810 mitochondrial proteins to screen for the functional impact of factors that likely associate with SARS-CoV-2 RNA. The viral screen identified genes that confer resistance (pro-viral) or sensitization (anti-viral) when targeted by sgRNAs. These are indicated by a positive Z-score for enrichment (pro-viral genes knocked out) or depletion (anti-viral genes knocked out), respectively, with a conservative significance threshold of  FDR =< 0.001.

Hits (329):
DPP4, CTSL, WDR81, ABCB7, RPUSD4, BLOC1S1, AIP, COX8C, PRNP, HAP1, DMAC1, HRK, ACSL6, ACO2, BCLAF3, LRRK2, ME3, WARS2, ANK2, HMGCS2, OGDHL, SIRT1, RBFA, LETMD1, COX7A2,
VDAC2, TMPRSS2, TIMM17B, DELE1, CSKMT, PAK7, LOC103222956, ATPAF1, STAR, ACSM3, ATP7B, PDK4, CKMT2, SLC25A53, IRG1, DDIT4, ALDH5A1, SLC44A1, MRPL20, SEPTIN4, PLN, TOP3A, NDUFS8, MICOS10, NDUFA5,
ACOT9, ATP5F1D, ACOT7, TOMM7, COX6A1, SHC1, DNAJA1, COX2, DMAC2L, ACSS3, PRODH2, FECH, HSDL1, ACSM2A, VPS13C, PUS10, SDHAF3, REEP1, SORD, TXNRD2, MTFR1, HK2, MTERFD1, NLN, VRK2,
CMPK2, MRPS11, UCP3, RUMY1, METTL20, ADPRS, SLC8A3, PTCD1, COX6C, RHBDD1, C1QBP, NUDT1, DCTPP1, ACSF2, ATP5F1C, ARL2, PYCARD, MRRF, MRPS18B, TARS2, ATP5F1E, TIMM44, AGTPBP1, PAGE4, SLC25A10,
TDRKH, PLA2G6, RIDA, NDUFAF7, BRIP1, MRPS23, FARS2, SLC25A45, TRMT10C, SFXN5, TIMM21, 103236701, ABCG2, NSUN4, AARS2, RNASET2, ETFBKMT, ATP8, SDHD, CEBPZOS, COX7C, HTD2, HIBCH, TIMM9, ANTKMT,
PLSCR3, DMPK, MRPS9, MRPL41, VAMP1, RTN4IP1, PFDN2, ACSL1, PAM16, PTCD3, SLC25A46, RNY1, COX16, RSAD1, TMEM126B, MRPL55, AKAP1, ATP5PO, LOC103245075, TOMM70, CYCS, LOC103247084, SQOR, MMAB, BCS1L,
COX7A1, TXN2, URI1, IARS2, MTX2, ECSIT, COQ9, UQCC1, COQ3, MRPS2, AURKAIP1, RNY3, MRPL43, MRPL57, PDPR, FKBP8, MRPL38, SLC25A35, PRODH, MSRB3, CABIN1, MRPL10, ATAD3A, GATB, NGRN,
TAMM41, SLC25A13, UQCRC1, GFM2, SFN, TRMT61B, DHFRL1, CLYBL, SLC25A23, TMLHE, MRPL12, MRPS33, FASTKD5, SLC27A3, APEX1, KGD4, COX4I1, TIMM50, MRPS18A, MIGA1, 103228792, SIAH3, MRPS14, RXRA, MALSU1,
CYP27A1, TOMM22, CARS2, CASQ1, ISCU, POLRMT, TIMM22, 103237701, UBA1, NDUFB7, DUSP21, SARM1, MID1, TCHP, MRPL11, MRPL50, MRPL17, MRPS34, LETM2, COX19, WBSCR16, DHFR2, TRAK1, GIMAP8, TOMM34,
MRPS25, DHRS2, CMC4, MRPS27, USP15, SSBP1, EXOG, NOD2, COQ5, PARS2, GPS2, RBP1, SNN, TRAP1, MRPS22, ATP5PD, MRPL33, RPS3, PFDN4, OXSM, TOMM70A, DGUOK, HSPD1, ACAA2, TFAM,
ICT1, AFG2A, TUFM, STYXL1, MRPL27, MRPL42, MRPS6, TRIM39, TOMM40, NARS2, VAT1, MRPS26, SDHAF2, MCAT, MRPL4, TRIAP1, SLC25A29, MRPL3, PGS1, FDXR, SARS2, TFB1M, MRPS5, COA6, MRPL15,
POLG2, TMX2, SLC25A19, FASTKD1, OPA1, MRPS21, SLC25A1, PET112, MRPL47, TYMS, HSD17B10, TRNT1, ATP5MC1, DYNLL1, CASP8AP2, COQ2, AFG3L2, SUCLG1, SDHB, DLD, MRPS15, SUCLA2, COQ4, XRCC3, DHODH,
SLC25A26, TSFM, MRPS35, MRPL40, DEGS1, HSPE1, NFU1, RCC1L, HIRA, PTPMT1, HES1, DHX30, DHFR, SECISBP2, RPS6KB1, MRPL34, WDR26, TRAF3, IBA57, SOD1, MFN2, STK11, TOMM20, LARS2, DLST,
SDHA, AK6, PARG, MRPL51

Cells: Vero-E6|VERO C1008 (African green monkey kidney cell line)
Setup: Virus Exposure, 7 Days, Virus: MERS-CoV
Phenotype: response to virus
